EZH2 (DataSet_03_325)
Homo sapiens, KnockTF

Method: differential expression after knockdown or knockout of a transcription factor or cofactor; direction is not given

Most changed genes, in the source's order (500):
PRDX6, NEU1, TRIM16L, DDAH1, OGFR, P3H2, MTPN, ADM, PTPN12, TMED10, EMC6, PCNP, HABP4, CHST14, TPM4, DLAT, HPRT1, NOLC1, PM20D2, THBS1, ZFYVE26, SERPINH1, CLDN1, NSUN2, SH3D19,
ZCCHC9, ELFN2, ISG15, CYP1B1, DDIT4, SRPX, USP49, GLCE, CBFB, PALLD, SLC35A3, ZW10, TOMM22, PFDN6, GANAB, SHISA2, LPXN, PPP1CC, DCP2, RGS19, ADAMTS1, DPM3, PDXP, ACO1, ISOC2,
RPUSD1, DYNLT3, SHROOM4, PRSS23, PURA, COMTD1, AGO2, SLC16A9, TMEM185B, IDI1, SDC4, SNHG10, GNA13, HSD17B7, PCNX3, ANKRD46, IGF2BP3, TMEM141, TMEM87A, BCL9, NUDCD3, TSEN2, SLC7A7, FAM120A, KPNA3,
PLSCR4, CGB5, INIP, EZH2, SLC39A11, CGB8, AP1S1, HBQ1, CLIC3, BIRC2, ZNF616, IGFBP3, TRAPPC5, TFDP1, LOC729603, NES, ZNHIT1, CHCHD3, PRIM2, LPCAT1, MICAL2, COX14, SLC16A10, ZNF486, ZDHHC16,
STAG3L2, REEP5, FNBP1, DUSP19, BIK, SLC36A1, CHURC1, BOK, RHOF, SEMA3C, GTF3C2, PPID, PBK, SACK1D, PODXL2, SDHD, NAA38, LMTK3, DYNC1LI2, ZNRD2, ACSL1, MAGT1, AXL, RARRES2, STIL,
TM4SF1, NUDT16L1, RAB11FIP2, CLDN11, B3GNT5, LAMB1, KLHDC9, TESK1, CCDC107, SSR3, PLAT, MGMT, GNA11, BST2, MYL6B, MBD4, TNFAIP3, MMP3, TAF15, MCCC2, ACO2, SCO2, GCHFR, ENDOG, ZDHHC18,
STUB1, SGCB, SCAND1, C19orf33, COL4A1, CLDND2, DSG2, IER3, PPTC7, PMVK, SHQ1, CENPQ, ARHGAP21, SENP2, CYP24A1, CD63, GPC4, IFI27, SACM1L, FLOT1, ADGRG6, JADE3, YAP1, HSDL2, SATB2,
RPS19BP1, PTMS, PHF5A, CCDC167, RPIA, TLCD1, PRDX4, CFD, TACC1, RPA2, PLEKHJ1, S100A2, BCLAF1, JOSD2, MTMR9, B4GALT1, ADIPOR1, NPL, BMPR2, CCNG1, ZNF69, ZNF14, IFI35, THOC6, SNCG,
CTSZ, PSMD6, AVPI1, ZNF91, SPSB2, ITGAV, WDR54, BLZF1, TRAPPC12, ASRGL1, LONP1, PCDH20, SEC24A, TM7SF3, ENSA, DENND2A, NME3, GORASP2, SLC33A2, POLR2C, OCEL1, METTL21A, CALD1, MEX3D, GPR180,
SURF2, CCDC71, NABP1, KLHDC3, PITX1, DUSP6, MIEN1, PPP1R14B, RAC3, EMP1, HNRNPA3, MAPKAPK3, RFTN1, DOK4, DDIT3, PPP2R2A, EIF1AD, NUDT11, RABAC1, RHOBTB3, IL1A, SEC24D, GPAT3, CXCL8, KLHDC8B,
FAM174C, OSBPL5, ELL2, PACSIN3, HMGCR, NUBPL, LIN7B, NDST1, THUMPD1, SOAT1, CCDC134, LSM10, SH2B3, ZCCHC3, TNIP2, MOK, PRMT6, EIF3E, WASL, SNORA25, CSNK2A2, SRGAP1, GFPT1, G0S2, ZNF721,
BTAF1, UAP1, NUDT1, TOR3A, CNTNAP1, NPC1, ALPP, PLA2G4B, AHSA1, TNFSF9, APRT, PELI3, RYBP, LMOD3, GTF2H4, TMEM183A, MAN2A1, SLC38A1, SFN, TM7SF2, POLQ, PSMB10, ZNF614, GABBR2, CHD9,
ELF4, MAPK11, ANLN, IFITM1, STYXL1, IL6, SSNA1, NDUFB7, PPAN, TUFT1, SCO1, ATOX1, IFT43, ACSS1, STAMBPL1, ATAD2, TRIB3, SFT2D2, CYB561D2, AKT2, CCDC91, CDC50A, RDX, FKBP14, B3GAT3,
TAF5, FSTL1, NUDT22, NDUFA8, STARD10, SLC35E1, CDK9, C6orf120, AMDHD2, PPP3R1, HEG1, TCF3, ICAM3, CHRNA5, ACY1, ALDH9A1, SLC22A4, RECK, MAPK8IP1, PUSL1, IRS2, TP53BP2, NENF, RHOD, PPP3CA-DT,
TMEM123, LGR4, SNHG5, RRN3, AIRIM, ZNF629, VPS36, LANCL1, PALD1, HSD17B8, NHLRC3, PIGM, ADIRF, RPL36, PPP3CC, PRPF4, PAPSS2, CSK, RUNDC1, SH2D3A, DNAJC13, OXLD1, LMNA, MYH4, PXDN,
TROAP, HBEGF, NSMAF, XIST, PPT1, ESM1, GYS1, PPP3CA, GLRX, IMPA2, LOC143666, C8orf82, ATP6AP2, TSLIG3A, ARF5, BACC1, XRCC2, SNX15, PICALM, LHB, BABAM1, NFE2L1, CNN3, LRIG1, KLHL28,
SALL3, GNE, CLDN7, ZNF133, ATP2C1, ZNF786, GATAD1, AZIN2, FGFBP1, ECHDC3, GFOD2, PARD6A, PAQR7, ZNF549, NRIP3, ORMDL3, ETS2, SHARPIN, C1orf50, PKN2, CA5B, CD70, RBM25, GOLGA2, PHGDH,
CISD2, MRPL54, CGB3, SDCBP, KLHL12, C1orf122, HYAL3, VEGFC, EEIG2, SF3B5, STK11, IER2, N4BP2, NEK1, PRR7, SASH1, PRKAR1B, TMEM245, ARCN1, SLC25A51, SCML2, HMG20B, PSMB7, STX10, LSM7,
COPE, DGCR6, ALPK2, GPAA1, MTX1, TRIM8, PRSS3, PAQR3, PIH1D1, LRRC57, SSTR2, LIFR, SNHG32, G3BP2, TMEM160, EIF4G2, APH1A, LAMC2, SSR1, ALKBH2, SIRPA, BTF3L4, GNS, UBL5, SERTAD1,
COL3A1, PCYOX1, PLEKHA4, SIPA1, KRT19, LITAF, TNF, H2AC25, MRPS34, GNL3L, LRP8, VKORC1, CEP152, TICRR, LRRC15, DEK, SNORA32, ADAMTS4, UBL3, ZDHHC14, LAMC1, DUS3L, SERF2, POP7, WHR1
